# CPC007 HA1E 6H-BRD-K05153001-10.0

Organism: Homo sapiens
Source: Enrichr library LINCS L1000 Chem Pert
Set type: genes differentially expressed after treatment with a drug or compound
Resource: https://clue.io/

Up-regulated or higher (98):
AASS, ABCA4, ADAM10, ADAM28, ADCY2, ADH5, AK2, ALDH3A2, AP2S1, APC2, APEH, APOE, ARID1A, ASMTL, ASRGL1, AVP, BCL2L14, BIRC2, BMP15, BRCA2, C11ORF48, C2CD5, C5, CACNA1G, CANX,
CCL25, CCR9, CD40, CD55, CD93, CDH3, CDHR1, CEP76, CEP83, CHD1L, CHMP3, CIB2, CLDN7, CPD, CRELD2, CTF1, CYB561, CYP2J2, CYP2W1, DPYSL3, DTL, ENSA, EPOR, ERLIN1, FAIM,
FERRY3, FLJ42627, GAPDH, GATA3, GH1, GRID2, GRN, GTF2H3, GYS1, HNRNPA3, HSD17B11, HSPH1, ICAM1, IGFBP1, IGHM, IL15, JUN, KIF5C, KRT12, LOC220594, LONP2, MAPRE3, MELK, MNAT1, NKAPD1,
NPM1, OR1D2, PAX4, PLCE1, PTK2B, RAB2A, RBM15B, RHOV, RNH1, SIRT3, SNCA, SPATA6, SYNGR3, TCP11L1, TLCD3A, TMEM258, TRIM13, UBAP2L, UBE2C, UTP25, WDR26, WIPI1, ZC3H7B

Down-regulated or lower (55):
ABCC3, ACAA2, ADAM17, ADM, AICDA, AKAP13, AP2B1, APMAP, ARID4B, ARL1, ASAH1, BAHCC1, CALM1, CCDC33, CDC14B, CMA1, COG4, COPZ1, CTSE, DCAF8, DDX3X, DEGS1, DHRS9, DKC1, DNAH6,
ENPP1, FCAR, GPATCH3, GPLD1, HLA-DRA, HROB, HTR5A, IDH3A, LHCGR, MAN2B1, MAPKAPK2, MPP3, NFIL3, NUS1P3, OXCT1, P2RY14, PDE4DIP, POP4, PRKCI, PTPN21, RBCK1, RECK, SATB1, SPAG7, STAT5B,
TIMM10B, TMEM230, TP53BP1, TSPAN3, ZC2HC1C
